Gene list: CPC013 SKB 24H-s1085-10.0
Species: Homo sapiens
Database: Enrichr library LINCS L1000 Chem Pert
Set type: genes differentially expressed after treatment with a drug or compound
Resource: https://clue.io/

Up-regulated or higher (104):
ITGA8, SRCAP, MRPL24, AGFG1, C1QB, ANXA11, CD1B, KIT, ITGB2, MAP3K4, C6orf62, CDC25A, P4HTM, FAM50B, STUM, LEPR, PIN1P1, HLA-DRA, NFKB2, HPRT1, BBIP1, APOE, GOLGB1, AMZ2, H2AX,
AKAP13, BAP1, KCNK10, ADAM8, CLDN18, APBB2, SLC35F6, CRISP1, HAB1, ACOT9, GK, ATXN2L, CANT1, CCL18, LHFPL6, ARSD, ACAT2, NEU2, DHX32, CAMK2B, KRIT1, ITGA2, C14orf93, IQGAP1, CDC14B,
CTAGE11P, KCTD14, AMDHD2, RMC1, MACROH2A1, GHR, ENPP1, NAXD, TAF7L, MIF, ALDH7A1, AAK1, ALMS1, EIF4B, HNRNPL, TMEM230, GNAS, LSM14A, MINDY1, ARL4C, ELAVL4, CENPN, ARFIP2, MLLT11, ELK1,
C9ORF38, COPS7B, LRRC41, ATP6V0A2, APMAP, C2orf68, DPY19L2P2, ADAMTS8, C6orf120, ANXA7, ATXN1, NPY, FBL, KNOP1, EPS8L1, AKAP10, DNTTIP2, DKK3, RETREG2, ASS1, PAICS, KCNQ1, ACOX1, TRIM2, GLIPR1,
ASPH, BNC2, SCP2, GNAQ

Down-regulated or lower (141):
HDAC6, ARHGEF3, BLOC1S1, RPA1, CORO2B, TAX1BP1, CDH6, CRYZ, NPHS1, SMARCD2, GNAT1, GRM1, MMP2, NRCAM, FASN, RFX5, HHEX, TCF3, PPP1R14B, AHR, AAMDC, DMAC2L, GAPDH, PLSCR4, TUBB6,
IL1A, ISG20, CYP1A1, AKAP13, CCZ1, CDC25B, CDKN1A, CROCC, EIF4G1, NPEPL1, RBM15B, MAGOHB, CD247, APOBEC3G, HLF, NUP133, CDHR1, CAD, HBS1L, NUP98, ADSL, TCF12, AASDHPPT, CEACAM5, HUS1,
HSD17B11, ATMIN, IL6, P2RY13, CACNA1G, BLCAP, BICD2, KNL1, KDM4A, BCR, MOG, HAX1, GLOD4, UBE2J1, CA4, CDH3, IFNA14, CDC45, NAV2, DUSP4, NOSIP, GDI2, DPM2, COPS2, FRMPD4,
MTCL1, CD52, NUCB2, IFT81, METRN, OXSM, TEX264, CD84, NCKAP1, CFLAR, SLC29A1, CLOCK, STAT3, RREB1, EPRS1, TPD52L2, ATP6V1C1, EIF3M, RAB11B, LSM5, HSPA9, MVB12B, JPT2, AIMP2, SLC30A10,
GYS1, SHB, ASGR1, DGCR6L, PMM2, HBB, PLSCR2, IL12A, DYNC2LI1, AKT3, MNAT1, APRT, CRTC1, EIF4A1, AURKA, HERC2P3, XIST, HLA-DMA, VCL, ALG12, SNCA, TP53BP2, ZNF79, TESK1, DOCK6,
PLK1, IL22RA1, ZNF132, CHRNA6, ARHGAP33, DACH1, ACVR1, AGER, TAPBPL, BHLHE40, NPHS2, CD24, HESX1, CXCR4, CLCA1, LINC01565
